SYK DRUGINHIBITION HUMAN GSE43510 SAMPLE 2070
Homo sapiens, KEA3, kinase perturbations GEO library

Content: genes that change after a single kinase is perturbed (GEO study)

Genes (232):
PDIA3, BTG3, TESC, CYP26A1, SLC1A4, DHCR24, ERF, TIMM50, FAM162A, EXO1, SIT1, PKM, IKZF3, LRR1, GBP1, BAG2, CDC45, HSPA4L, DCTPP1, LYL1, PGAM5, TEAD4, CLECL1, CREB5, LYAR,
HSPA5, SPC25, CBR1, SHCBP1, IFI30, BANK1, VNN1, CDC25A, ALDOA, POFUT4, LSR, SLC3A2, ITGAL, PHACTR1, ZNF114, C12orf75, HK2, LAT2, DEPTOR, PPARGC1B, DHRS9, ATP2A3, SLC38A5, MS4A4A, SCD,
GINS1, PELI3, PXK, SLC7A5, SYNGR1, MTHFD1L, DDX6, RASGRP1, PRR7, CYP39A1, GRPEL1, THY1, COA7, MRPL4, KLF10, EAF2, PFKFB4, SKP2, HPDL, ARHGEF3, HMGCS1, CKAP4, GPT2, IFIT1, TUBA4A,
RASSF2, MIR210HG, CENPV, KMO, FADS3, NCF4, PITX1, MS4A1, ACAT2, LRRC32, GRAMD4, INSIG1, MLLT11, PSAT1, LCP1, NAPSB, IGSF6, PNOC, BASP1, FBXO6, RGS19, CCNE2, DUSP6, IFI44L, TMEM100,
SLFN11, SASH3, PHF19, PHGDH, COQ2, ADGRD1, TMEM109, PAK1, SPP1, E2F8, TFEB, HSPA9, CD72, GBE1, WNT5A, ACOT7, METRNL, FCGR2B, ZNF442, CD22, ACY3, ZNF232, EIF4EBP1, CHCHD10, LIMA1,
VPREB3, PKIG, BNIP3, ATF5, SAMHD1, ALDH1L2, LCK, GMNN, CCDC69, ACTN1, NTF3, DTL, DSCC1, CHAC2, EBP, STIP1, THUMPD1, GPR18, BOLA3, PTPRCAP, SAPCD2, DHCR7, SLC1A5, CEBPB, COMTD1,
PNP, PIGW, AUNIP, RAB33A, NIBAN3, CD180, SEL1L3, ITGA4, LDLR, FCRLA, PFKFB3, KCNN4, SPIB, FKBP4, TIMM10, ID2, HSPE1, TRIP13, P2RY8, LYSMD2, PSME3, N4BP3, MCM4, CORO1A, INHBE,
DNAJC3, TMEM106C, MANF, LONP1, NIBAN1, COTL1, IMP4, CBS, TLCD3A, TIMM21, AK4, ZNF296, SUPT16H, HSPH1, PDCD2L, FAM111B, HPGD, TFDP1, TLR10, TIPIN, GPATCH4, UBE2T, IGFBP2, TTC7A, POGLUT3,
RFC2, CDC6, FNIP2, CETP, GPI, COPRS, LSP1, DUSP2, LRP8, RNF175, RRM2, SLC2A6, SLCO4A1, MSMO1, SLC7A11, PA2G4, F13A1, PDSS1, MAGOHB, MTFR2, WDR76, POLE2, ATP5MC1, KHDC1, CCNE1,
MYBL2, CCDC86, LY86, SDF2L1, PGK1, RAP1GAP2, E2F2
